CPC006 MCF7 6H-BRD-K04853698-10.0
Homo sapiens, Enrichr library LINCS L1000 Chem Pert

Set type: genes differentially expressed after treatment with a drug or compound
Resource: https://clue.io/

Up-regulated or higher (233):
ABCA5, ABCA6, ABCE1, ABI2, ACAA2, ACTG1, ADAMTS7, ADARB1, ADCYAP1, AGO2, AK2, AKR1B1, AKR1C3, AKT1, AMACR, AMDHD2, ANGPTL2, ANKRA2, ANKRD10, ANXA11, ANXA4, AP2S1, APBA1, APEH, APOO,
APOOL, APPBP2, AQP1, ARHGAP33, ARHGAP35, ARHGEF3, ARID5B, ARIH1, ARL4D, ARL6IP1, ART1, ASIC2, ASPA, ATP11A, ATP2B1, ATP2B3, ATP2C1, ATP5F1D, ATXN10, AURKA, BAP1, BCLAF1, BHLHE40, BLVRB, BMP10,
BTN2A2, BTN3A2, C11orf71, C1orf35, C1QA, C2orf42, CACNA1I, CACNG4, CACNG5, CALU, CAPG, CAPN10, CARMIL1, CASQ1, CCDC59, CCKAR, CCKBR, CCL5, CCND2, CCR1, CCR9, CD44, CDC14B, CDC20, CDC40,
CDKN1C, CDKN2D, CEACAM1, CEP68, CEP76, CERS4, CFH, CHD4, CHD8, CLDN15, CLDN7, CLU, CNPPD1, CNPY2, COL1A1, COLGALT2, COPZ2, CPD, CPN2, CRBN, CREB1, CST8, CXCR5, CYP51A1, CYTH1,
DCAF11, DHRS7, DMWD, DNAH6, DPM2, DTNA, DUSP5, DYNC1LI2, DYRK2, EDEM3, EGFR, EHMT1, EI24, EIF1AX, EIF4E, EIF4E2, EN1, ENDOU, ENSA, EPHA3, EPOR, EPS8L1, ESR1, EXOG, FAM149B1,
FAM174C, FAM53C, FBXL12, FBXO7, FGF5, FMO2, FOXC2, FOXF1, FZD3, GABRB3, GCFC2, GMCL1, GPR107, GPR137, GPR22, GPRASP3, GTF2H2B, H2BC4, HAVCR1, HEMK1, HIRA, HLA-DRA, HLF, HNF4A, HNF4G,
HNRNPAB, HNRNPF, HOMER2, HOXA1, HTR5A, IPO7, IQGAP1, ITCH, ITM2B, JPT2, KANSL2, KAT8, KCND3, KCNK5, LAP3, LHCGR, LSM14A, MAPKBP1, MIA2, MLN, MYOZ2, NABP1, NALF1, NOP14-AS1, NOX4,
NPR2, NPTN, NR0B2, NTHL1, NTRK2, NUDT7, NUP62, ODR4, OGFRL1, P4HA2, PAGR1, PGGT1B, PKP3, PLCE1, PNP, POLR1C, PPFIBP2, PPIL2, PPP1CC, PPP2R5B, PRCP, PRKAG2, PRPF18, PSMB5, PSORS1C2,
PTPN22, PTPRC, PWP1, QKI, RAB5A, RAD50, RAD51C, REEP5, RNF19B, RTN3, SH3BP5, SIRT3, SLC14A2, SMNDC1, SNX6, SPAG7, STK38, STUM, SYK, SYNRG, TAF1A, TANK, TBC1D1, TLL2, TMEM230,
TNFRSF25, TOR1AIP1, TRIM13, UBE2C, UBQLN2, UTP14A, ZC3H7B, ZNF768

Down-regulated or lower (134):
- AAGAB (alpha and gamma adaptin binding protein)
- AAMDC (adipogenesis associated Mth938 domain containing)
- ACOT7 (acyl-CoA thioesterase 7)
- ACRV1 (acrosomal vesicle protein 1)
- ADK (adenosine kinase)
- ADO (2-aminoethanethiol dioxygenase)
- AFM (afamin)
- AKAP17A (A-kinase anchoring protein 17A)
- ALAD (aminolevulinate dehydratase)
- ALMS1 (ALMS1 centrosome and basal body associated protein)
- ANKRD27 (ankyrin repeat domain 27)
- ANXA3 (annexin A3)
- AOAH (acyloxyacyl hydrolase)
- AP3S2 (adaptor related protein complex 3 subunit sigma 2)
- APAF1 (apoptotic peptidase activating factor 1)
- APIP (APAF1 interacting protein)
- ARHGAP1 (Rho GTPase activating protein 1)
- ARIH2 (ariadne RBR E3 ubiquitin protein ligase 2)
- ARMC8 (armadillo repeat containing 8)
- ARNT2 (aryl hydrocarbon receptor nuclear translocator 2)
- ASB1 (ankyrin repeat and SOCS box containing 1)
- ASTN1 (astrotactin 1)
- ATP6V1D (ATPase H+ transporting V1 subunit D)
- ATP9B (ATPase phospholipid transporting 9B)
- BABAM2 (BRISC and BRCA1 A complex member 2)
- BAD (BCL2 associated agonist of cell death)
- BBIP1 (BBSome interacting protein 1)
- BCAP29 (B cell receptor associated protein 29)
- BTN3A1 (butyrophilin subfamily 3 member A1)
- CAPNS1 (calpain small subunit 1)
- CASK (calcium/calmodulin dependent serine protein kinase)
- CASP2 (caspase 2)
- CASP3 (caspase 3)
- CCNK (cyclin K)
- CD1B (CD1b molecule)
- CD2BP2 (CD2 cytoplasmic tail binding protein 2)
- CD47 (CD47 molecule)
- CD84 (CD84 molecule)
- CD86 (CD86 molecule)
- CDC14A (cell division cycle 14A)
- CDC23 (cell division cycle 23)
- CDH18 (cadherin 18)
- CDHR1 (cadherin related family member 1)
- CENPC (centromere protein C)
- CEP135 (centrosomal protein 135)
- CHEK2 (checkpoint kinase 2)
- CNTLN (centlein)
- COBLL1 (cordon-bleu WH2 repeat protein like 1)
- COL4A3 (collagen type IV alpha 3 chain)
- COL4A6 (collagen type IV alpha 6 chain)
- COL5A1 (collagen type V alpha 1 chain)
- COL8A1 (collagen type VIII alpha 1 chain)
- COPB2 (coat protein complex I subunit beta 2)
- COX11 (cytochrome c oxidase copper chaperone COX11)
- CPA4 (carboxypeptidase A4)
- CREBL2 (cAMP responsive element binding protein like 2)
- CREBZF (CREB/ATF bZIP transcription factor)
- CRY2 (cryptochrome circadian regulator 2)
- CSNK1A1 (casein kinase 1 alpha 1)
- CTTN (cortactin)
- CYB5B (cytochrome b5 type B)
- DAXX (death domain associated protein)
- DEGS1 (delta 4-desaturase, sphingolipid 1)
- DHRS2 (dehydrogenase/reductase 2)
- DNAH3 (dynein axonemal heavy chain 3)
- DNAJC4 (DnaJ heat shock protein family (Hsp40) member C4)
- DOCK6 (dedicator of cytokinesis 6)
- DTX3 (deltex E3 ubiquitin ligase 3)
- EBP (EBP cholestenol delta-isomerase)
- EGFR (epidermal growth factor receptor)
- EIF5A (eukaryotic translation initiation factor 5A)
- ELF5 (E74 like ETS transcription factor 5)
- ELMO1 (engulfment and cell motility 1)
- EML3 (EMAP like 3)
- EPB41L1 (erythrocyte membrane protein band 4.1 like 1)
- ERG28 (ergosterol biosynthesis 28 homolog)
- ESYT1 (extended synaptotagmin 1)
- ETAA1 (ETAA1 activator of ATR kinase)
- ETV1 (ETS variant transcription factor 1)
- FAM163A (family with sequence similarity 163 member A)
- FAM184A (family with sequence similarity 184 member A)
- FBXW4P1 (F-box and WD repeat domain containing 4 pseudogene 1)
- FERMT2 (FERM domain containing kindlin 2)
- FGF18 (fibroblast growth factor 18)
- FH (fumarate hydratase)
- FOXO4 (forkhead box O4)
- FPR3 (formyl peptide receptor 3)
- FRMPD4 (FERM and PDZ domain containing 4)
- GFI1B (growth factor independent 1B transcriptional repressor)
- GML (glycosylphosphatidylinositol anchored molecule like)
- GNPDA1 (glucosamine-6-phosphate deaminase 1)
- GOLGA7 (golgin A7)
- GPATCH3 (G-patch domain containing 3)
- GPR25 (G protein-coupled receptor 25)
- GRAMD1C (GRAM domain containing 1C)
- GREM1 (gremlin 1, DAN family BMP antagonist)
- GTF2A2 (general transcription factor IIA subunit 2)
- H2AC8 (H2A clustered histone 8)
- H2BC5 (H2B clustered histone 5)
- H2BC8 (H2B clustered histone 8)
- HEG1 (heart development protein with EGF like domains 1)
- HFE (homeostatic iron regulator)
- HSPH1 (heat shock protein family H (Hsp110) member 1)
- IL1B (interleukin 1 beta)
- LINC00574 (long independently transcribed non-coding RNA 574)
- LSR (lipolysis stimulated lipoprotein receptor)
- LYRM1 (LYR motif containing 1)
- MAP3K4 (mitogen-activated protein kinase kinase kinase 4)
- MELK (maternal embryonic leucine zipper kinase)
- MEST (mesoderm specific transcript)
- MRGBP (MRG domain binding protein)
- NELFB (negative elongation factor complex member B)
- NPAS2 (neuronal PAS domain protein 2)
- NPEPL1 (aminopeptidase like 1)
- NR1H2 (nuclear receptor subfamily 1 group H member 2)
- NT5DC2 (5'-nucleotidase domain containing 2)
- OXCT1 (3-oxoacid CoA-transferase 1)
- PLA2G4A (phospholipase A2 group IVA)
- PRB1 (proline rich protein BstNI subfamily 1)
- PRSS23 (serine protease 23)
- PRUNE1 (prune exopolyphosphatase 1)
- PSMC6 (proteasome 26S subunit, ATPase 6)
- PUM2 (pumilio RNA binding family member 2)
- PVRIG (PVR related immunoglobulin domain containing)
- RAB27A (RAB27A, member RAS oncogene family)
- RRN3 (RNA polymerase I transcription factor RRN3)
- SCAND1 (SCAN domain containing 1)
- STAT5B (signal transducer and activator of transcription 5B)
- SUGCT (succinyl-CoA:glutarate-CoA transferase)
- TAF6 (TATA-box binding protein associated factor 6)
- TFDP1 (transcription factor Dp-1)
- TMEM258 (transmembrane protein 258)
- VPS28 (VPS28 subunit of ESCRT-I)
- WASHC4 (WASH complex subunit 4)
